Set: CRCGN017_MCF10A.WT.HP_24H:C13
Species: Homo sapiens
Database: Harmonizome dataset Carcinogenome Chemical Perturbation Carcinogenicity Signatures
Description: bexarotene 1.0 um perturbation at 24 h in MCF10A.WT.HP (Carcinogenome)
Set type: small molecule perturbation
Association: gene-small molecule perturbation associations by differential expression of gene following small molecule perturbation
Measurement: gene expression by L1000 assay

Increased expression (11):
- CARMIL1 (capping protein regulator and myosin 1 linker 1)
- CERK (ceramide kinase)
- TCEA2 (transcription elongation factor A2)
- MLLT11 (MLLT11 transcription factor 7 cofactor)
- ACAA1 (acetyl-CoA acyltransferase 1)
- TBPL1 (TATA-box binding protein like 1)
- PLS1 (plastin 1)
- FBXO7 (F-box protein 7)
- CASP7 (caspase 7)
- LAMTOR3 (late endosomal/lysosomal adaptor, MAPK and MTOR activator 3)
- LSM6 (LSM6 homolog, U6 small nuclear RNA and mRNA degradation associated)

Decreased expression (11):
- TLCD3A (TLC domain containing 3A)
- TRAPPC3 (trafficking protein particle complex subunit 3)
- LYPLA1 (lysophospholipase 1)
- CD81 (CD81 molecule)
- TAC4 (tachykinin precursor 4)
- HS2ST1 (heparan sulfate 2-O-sulfotransferase 1)
- SGK1 (serum/glucocorticoid regulated kinase 1)
- PHKA1 (phosphorylase kinase regulatory subunit alpha 1)
- STUB1 (STIP1 homology and U-box containing protein 1)
- DUSP14 (dual specificity phosphatase 14)
- BASP1 (brain abundant membrane attached signal protein 1)
